# GSE184902 4 V 1 ADIPONECTIN MOUSE

Organism: Mus musculus
Source: Enrichr library RummaGEO DrugPerturbations 2025
Set type: genes differentially expressed after treatment with a drug or compound
Resource: https://rummageo.com/

Up-regulated or higher (875):
4833439L19Rik, Aamdc, Aanat, Aass, Abat, Abca1, Abcc1, Abcd3, Abhd5, Acad11, Aco1, Acot11, Acox1, Acp2, Adck1, Adgrg6, Adh5, Adhfe1, Adi1, Adipor2, Adora2b, Adra2c, Adrm1, Aga, Ahcyl2,
Aifm3, Ak2, Ak3, Akip1, Akr1a1, Alad, Aldh2, Aldh4a1, Aldh9a1, Alg14, Alg5, Amdhd2, Amfr, Ano10, Antkmt, Apmap, Apoe, Apold1, Arf4, Arfgef2, Arhgdia, Arhgef1, Arhgef18, Arl10, Arl2,
Arl6ip1, Arsb, Arsg, Arsk, Asah1, Atox1, Atp1a1, Atp1b1, Atp5f1e, Atp5mc1, Atp5mf, Atp5pf, Atp6ap1, Atp6v0e, Atp6v1e1, Atp7b, Atraid, Atrnl1, Azin2, B3galt5, Bace2, Bad, Baiap2l2, Bcar1, Bcar3,
Bckdk, Bcl2l12, Bdh2, Bend5, Bloc1s1, Bmp1, Bmp4, Bmp6, Bmp7, Bod1, Bphl, Bpnt1, Bsg, Btd, C1qtnf12, C1rl, Ca14, Cabcoco1, Calcoco1, Cald1, Calml4, Calu, Camk1, Canx, Cbr1,
Ccdc102a, Ccdc181, Cd164, Cd63, Cd81, Cd82, Cd9, Cdipt, Cdk1, Cdk4, Cdk5rap3, Cdkn1c, Cdr2l, Cdv3, Cenpb, Cers2, Cers5, Cfi, Cflar, Cgrrf1, Chchd2, Chd3, Chid1, Chrd, Chrnb4,
Ciapin1, Clcn2, Clcn7, Cldn8, Cln5, Cln8, Clptm1l, Cltb, Cltrn, Clu, Cnn3, Cntnap4, Coa3, Col4a3, Col4a4, Col8a1, Col9a3, Cops9, Copz2, Cotl1, Cox6a1, Cox8a, Cpa2, Cpped1, Cpq,
Cpxm2, Crb3, Creb3l2, Crhr2, Crim1, Csad, Csf1r, Cspg4, Cspg5, Csrp1, Gip, Ctdsp1, Scp2, Ctdspl, Ctf1, Ctnnal1, Ctns, Ctsa, Ctsb, Ctsc, Ctsd, Ctsk, Cttn, Cyb5b, Cyba, Cyp7b1,
Cystm1, D2hgdh, Daam1, Daam2, Dbi, Dbp, Ddc, Ddhd2, Ddost, Ddt, Ddx54, Ddx59, Degs1, Dhrs11, Dmpk, Dmrta1, Dnajc1, Dnajc16, Dnajc3, Dnase2a, Dnlz, Dpp7, Dusp18, Dusp6, Dynlt3,
E2f6, Ech1, Echdc2, Echs1, Eci1, Edf1, Eef1d, Efcab14, Efemp2, Efhd2, Eif3b, Eif3i, Eif3l, Eif6, Elmo3, Elob, Elovl1, Elovl7, Emc10, Emc2, Emc3, Epas1, Epdr1, Erg, Ermn,
Erp29, Etfb, Etnk2, Exosc4, Ext2, Ezr, Fads3, Fam13a, Fam174a, Fam234a, Fam89b, Fars2, Fbxo24, Fez2, Fgfrl1, Flot2, Flrt2, Flvcr2, Fmnl3, Frem1, Fth1, FTL, Fuca1, Fuca2, Fuom,
Furin, Fzd4, Gaa, Gabarap, Gabre, Galm, Galnt1, Galnt2, Gas2l1, Gga1, Glb1, Gldc, Glmp, Gm2a, Gnb1l, Gnb2, Gnpda1, Gosr2, Gpam, Gpc3, Gpr137, Gpr146, Gpr19, Gpx1, Gpx4,
Gpx7, Gpx8, Grhpr, Grn, Gstt1, Gtf2e1, Gusb, H2aj, Hddc2, Heph, Hexa, Hexb, Hfe, Higd2a, Hint2, Hip1r, Hmbs, Hmox1, Hps4, Hscb, Hsd3b7, Id2, Idua, Ifnar2, Ift57,
Igfbp7, Il11ra1, Il17re, Il18, Il6st, Ildr2, Impa2, Inpp5k, Ipo4, Irak1, Irf9, Isca1, Iscu, Itfg1, Itga3, Itgav, Itgb5, Itpkb, Itpr1, Itprid2, Ivl, Jade2, Jakmip2, Jam3, Jund,
Kcnj8, Kcnq4, Kdelr1, Klf15, Klhdc7a, Krt8, Kyat3, L3mbtl3, Lad1, Lage3, Lamp1, Lamtor1, Lap3, Ldhb, Lemd2, Lgals2, Lgals3bp, Limch1, Limd1, Lims1, Litaf, Lman1, Lman2, Loxl1, Lpcat3,
Lrfn4, Lrig3, Lrmda, Lrp10, Lrp8, Ltbr, Lyplal1, Lyrm2, Mad2l2, Man1a, Man2a1, Man2b1, Man2b2, Manba, Manbal, Mansc1, Map1lc3a, Map3k5, Mapk1ip1l, Mapk6, Mapkap1, Mapkapk2, Mapre1, Mbd3, Mcee,
Mcfd2, Mcoln3, Mcrip1, Med22, Med29, Mertk, Metrn, Mettl21a, Mfap3l, Mical1, Micall1, Mif, Mif4gd, Miga1, Mims2, Mindy1, Mindy2, Mip, Mlycd, Mocos, Mocs1, Mocs2, Mogat1, Mpv17l, Mroh1,
Mrpl16, Mrpl20, Mrpl36, Mrpl58, Mrps18a, Mrps21, Mrps24, Mrps6, Mrps7, Msn, Msrb2, Mt3, Mtap, Mtch1, Mtfr1l, Mthfr, Mtmr10, Mus81, Mxd4, Mydgf, Myh7b, Myl6, Myo10, Myo1e, Myo1d,
Myo5b, Myo7a, Myocos, Myrf, Myrip, Naa38, Nacc2, Nadk, Naga, Naglu, Napepld, Natd1, Ncbp2, Ncbp2as2, Nde1, Ndufa1, Ndufa13, Ndufa2, Ndufa3, Ndufa7, Ndufb11, Ndufb7, Ndufc1, Nek6, Nelfe,
Neurl1a, Nfatc1, Nfib, Nfs1, Nherf1, Nhsl3, Nos1, Notch2, Npc2, Npl, Npnt, Npr1, Nqo1, Nr2e1, Nr2f6, Nrbp2, Nsmce1, Nt5dc2, Ntmt1, Ntn4, Ntrk2, Nucb1, Nup50, Oat, Oca2,
Ociad2, Ogfod3, Ogfr, Id3, Ormdl2, Os9, Osmr, Ostm1, Otx2, P3h3, Padi2, Palld, Park7, Parm1, Parva, Pbxip1, pc, Pccb, Pced1b, Pcolce, Pde1c, Pdgfa, Pdgfc, Pdia3, Pdia6,
Pdilt, Pdlim2, Pdpn, Pdzd11, Pebp1, Peds1, Pepd, Pex19, Pex6, Pgghg, Ggt1, Phactr2, Phgdh, Phldb2, Pigq, Pigz, Pik3ip1, Pip4p2, Pip5k1b, Pitrm1, Plbd2, Plce1, Pld3, Plekha3, Plin3,
Plod3, Pltp, Plxna1, Plxnb2, Pnpla7, Pnpo, Pold4, Pole3, Pole4, Polr1a, Polr2l, Pon2, Pon3, Ppdpf, Ppfibp2, Ppib, Ppm1f, Ppp1r1b, Ppp1r3b, Ppp5c, Ppp6r1, Prdm16, Prdx1, Prdx2, Prickle3,
Prkcq, Prodh, Prps2, Prrc1, Prxl2a, Psd3, Psenen, Pskh1, Psmb1, Psmb4, Psmd1, Ptbp1, Ptdss1, Ptges, Ptgis, Ptk2, Ptpn13, Ptpra, Ptprm, Ptprt, Pts, Pmp22, Pxn, Qng1, Rab1b,
Rab27a, Rab31, Rab36, Rab3il1, Rab5c, Rab7, Rac1, Rad21, Rai14, Rapgef3, Rapgef4, Rassf2, Rbp1, Rchy1, Rdh10, Reep5, Rela, Rell1, Rexo2, Rgl1, Rgl2, Rhbdd1, Rhobtb2, Rhoc, Ric8a,
Rida, Rilpl2, Rimklb, Riox1, Ripk1, Rlbp1, RNASET2, Rnf13, Rnf181, Rnf215, Rnf7, Rnpepl1, Rpl11, Rpl35, Rpl36, Rpl36a, Rpl41, Rpn1, Rpn2, Rpp25l, Rragc, Rrh, Rsu1, Rtraf, Rufy1,
S100a1, S100a13, Saraf, Sardh, Scamp4, Scara5, Sccpdh, Scgb1c1, Sdc2, Sdcbp, Sdf4, Sdsl, Sec24d, Selenof, Selenok, Selenon, Sema3b, Sema3c, Sema4a, SERHL2, Serp1, Serpine2, Sesn3, Sfrp1, Sft2d2,
Sgk3, Sgms1, Sgpl1, Sgsh, Sgsm2, Sh3kbp1, Sh3rf1, Shkbp1, Siae, Sil1, Six5, Slc12a2, Slc12a4, Slc16a1, Slc16a2, Slc16a8, Slc16a9, Slc18b1, Slc19a1, Slc19a2, Slc1a1, Slc20a2, Slc22a17, Slc24a5, Slc25a1,
Slc25a12, Slc25a15, Slc25a39, Slc27a1, Slc30a5, Slc31a1, Slc35a4, Slc37a2, Slc38a10, Slc38a12, Sat2, Slc39a13, Slc39a14, Slc40a1, Slc41a2, Slc45a4, Slc48a1, Slc4a2, Slc5a6, Slc61a1, Slc6a20b, Slc7a10, Slc9a9, Slc9d1, Sltm,
Smarce1, Smdt1, Smim1, Smim3, Smim30, Smpdl3a, Snrpb, Sntb1, Snw1, Snx17, Snx33, Snx9, Sod1, Sorbs3, Sord, Sorl1, Sostdc1, Sox5, Sox9, Spata13, Spg21, Sptbn2, Sptlc2, Sra1, Srpra,
Ssh3, St13, St3gal4, St3gal6, St6gal1, Stard13, Stat3, Stim2, Stk39, Stmp1, Stra6, Stt3b, Stx4a, Stxbp2, Stxbp4, Sulf1, Sulf2, Sumf1, Surf1, Surf4, Svbp, Syde1, Synpo, Sytl2, Tacr1,
Taldo1, Tbc1d1, Tbc1d14, Tbc1d2, Tbc1d20, Tbc1d22a, Tceanc2, Me1, Tcn2, Tdrp, Tecpr2, Tef, Tent5c, Tes, Tex2, Tex264, Tgds, Them5, Thpo, Thsd7a, Tifa, Timp2, Tlcd4, Tm7sf3, Tm9sf1,
Tmbim6, Tmc6, Tmcc3, Tmed1, Tmed10, Tmed3, Tmed4, Tmed9, Tmem115, Tmem147, Tmem164, Tmem176a, Tmem176b, Tmem205, Tmem208, Tmem209, Tmem229b, Tmem232, Tmem237, Tmem238, Tmem242, Tmem250, Tmem256, Tmem276, Tmem51,
Tmem59, Tmem72, Tmem97, Tnfaip2, Tnfrsf10b, Tnfrsf19, Tnfrsf1a, Tom1, Tom1l1, Tor4a, Tpp1, Tpra1, Tpst1, Trappc2l, Trappc3, Trib1, Trim56, Trim68, Trp53inp2, Tsc22d4, Tshr, Tspan3, Tspan4, Tspo, Ttc12,
Ttc23, Ttc38, Tubb6, Twist1, Txndc12, Txndc5, Txnrd3, Uap1l1, Ubl5, Ucn, Ufc1, Uqcc5, Uqcr10, Vamp3, Vamp8, Vangl1, Vasn, Vat1l, Vegfa, Vegfc, Veph1, Vit, Vps25, Vps26a, Vps26c,
Vps28, Washc3, Wdr13, Wdr91, Wdsub1, Wipf3, Wls, Wrnip1, Wwc1, Yap1, Yif1a, Yipf1, Zbed3, Zbtb8a, Zc2hc1c, Zdhhc2, Zfand3, Zfp467, Zfp579, Zfp704, Zmat5, Zmpste24, ZNF251, Zrsr2

Down-regulated or lower (895):
Aak1, Abcg1, Abhd18, Abi2, Abl2, Acss2, Adam22, Adamts18, Adcy2, Adcy6, Adcyap1, Adgrl2, Adgrl3, Adipor1, Adrb1, Aggf1, Agpat3, Agpat5, Ahi1, Akap11, Akap7, Akap8, Akap9, Akt3, Alg10,
Alg6, Alms1, Alpl, Amigo2, Ankhd1, Ankrd12, Ankrd17, Anks1b, Ano3, Ap2a2, Ap4e1, Apbb2, Apc, Appl1, Aqr, Araf, Arfgef1, Arhgap20, Arhgap21, Arhgef33, Arhgef9, Arih2, Ark2n, Arl13b, Armc1,
Armc8, Armh4, Ash1l, Atad2b, Atad5, Ate1, Atl1, Atm, Atp11b, Atp2b1, Atp8a1, Atpsckmt, Atrip, Atrx, Azin2, B3galnt1, B3galt2, Baalc, Baz2b, Bbof1, Bbs12, Bbs2, Bbs5, Bbs9, Bclaf1,
Bicd1, Birc2, Birc6, Bltp1, Bmp3, Bnip3, Braf, Brcc3, Brd10, Brd8, Brd9, Brpf1, Brwd1, Btrc, C2cd5, Ca8, Cacna2d1, Cacnb4, Cadm1, Camk2d, Camk4, Camkk2, Camta2, Cap2, Capn7,
Capstert, Casp8ap2, Cbfa2t2, Cc2d2a, Ccdc127, Ccdc163, Ccdc186, Ccdc24, Ccdc39, Ccdc73, Ccdc82, Ccdc85a, Ccdc88a, Ccn4, Ccnl1, Ccnt1, Ccp110, Ccser1, Cdc40, Cdc7, Cdh12, Cdh7, Cdk14, Cdk19, Celf2,
Cenpc1, Cep120, Cep126, Cep164, Cep170, Cep250, Cep290, Cep295, Cep350, Cep85, Cep97, Cers4, Cfap96, Chd8, Chd9, Chml, Chst10, Chtf18, Ckap5, Clasp2, Clk1, Clk3, Clk4, Clock, Clvs1,
Clvs2, Cmtr1, Cnksr3, Cnot6, Cnot7, Cntln, Cntn5, Coro7, Cpox, Cpsf2, Cpsf7, Crb2, Creb1, Crebzf, Crlf3, Csgalnact2, Csmd1, Csmd3, Csnk1g1, Cspp1, Csrnp3, Cstf2t, Cstl1, Ctr9, Cttnbp2,
Cul1, Cul3, Cul5, Cyrib, D130043K22Rik, Dcaf17, Dck, Dcun1d3, Ddhd1, Ddx17, Ddx19b, Ddx20, Ddx46, Dennd10, Dennd4a, Dennd5b, Dgke, Dgkh, Dhx36, Dhx9, Dicer1, Dido1, Dimt1, Dmd, Dmtf1,
Dmxl2, Dnaaf9, Dnah1, Dnai4, Dnajb4, Dnajc27, Dnajc28, Dnajc6, Dnal1, Dner, Dnm1l, Dnmt1, Donson, Dop1a, Dstyk, Dusp11, Dync1li2, Dync2h1, Dync2i1, Dyrk2, Dzank1, Dzip3, Edrf1, Eed, Efr3a,
Eif1ax, Eif5a2, Elmod2, Elovl4, Eml3, Eml5, Eml6, Epb41, Epb41l2, Epb41l3, Epc2, Epha3, Epha5, Epha7, Epm2aip1, Drc3, Erc2, Esco1, Esrrg, Exoc1, Exosc8, Fam13c, Fam161a, Fam161b, Fam171b,
Fam227a, Fam229b, Fam53b, Fam89a, Far2, Farp2, Farsa, Faxc, Fbxl5, Fem1b, Fgf14, Fhip1a, Fmn1, Fmn2, Fnbp4, Fndc9, Frmd4b, Frzb, Fsd1l, Fubp1, Gabpb1, Gabra3, Gabrg1, Gadd45a, Gas7,
Gdap1, Glcci1, Glrb, Glrx2, Gls, Gmcl1, Gng2, Gnl3l, Gpatch11, Gpatch8, Gpbp1, Gphn, Gpld1, Gpr137c, Gpr75, Gprasp1, Gprasp2, Gramd1b, Greb1l, Grin3a, Grk3, Grm5, Gucd1, Gucy1a1, Gucy2f,
Hace1, Haus1, Hcrtr2, Hdgfl3, Hectd2, Herc1, Herc3, Herc4, Hinfp, Hmbox1, Hmgcll1, Hmgcr, Hnrnpa3, Hnrnpdl, Hnrnph1, Hnrnpu, Homer2, Hook1, Hook3, Hprt1, Hsf2, Hspa4l, Htr1b, Hypk, Ica1,
Ier3, Ift80, Ift81, Ift88, Ikzf5, Il4, Ilf2, Ilkap, Ino80d, Inpp4a, Inpp5f, Rif1, Ints13, Ints6l, Ipo7, Ist1, Itsn1, Ivns1abp, Jam2, Jarid2, Jmjd1c, Jrkl, Kansl1l, Katnal1, Kbtbd2,
Kbtbd3, Kbtbd7, Kcnh7, Kcnip4, Kcnn2, Kctd16, Kdm3a, Kdm3b, Kdm4c, Kdm7a, Khdc4, Kif3a, Kif3b, Kifap3, Kirrel1, Kl, Klhl1, Klhl11, Klhl12, Klhl15, Klhl23, Klhl28, Klhl3, Klhl32, Klhl4,
Kmt2c, Kpna2, Kpna3, Kras, Krit1, Ktn1, Lancl2, Las1l, Lcor, Lcorl, Lin7a, Lmbr1, Lmbr1l, Lmln, Lnx1, LOC124904660, Lrch2, Lrig2, Lrp11, Lrrc8b, Lrrc9, Lrrn3, Lrtm3, Luc7l, Luc7l3,
Lypd1, Lyrm9, Lyst, Lztfl1, Macir, Map4, Map4k3, Map7, Mapk8, Mapk9, Marchf7, Mark1, Mars2, Mast2, Mat2a, Matcap1, Matr3, Pcm1, Mbd4, Mbd5, Mdn1, Me2, Mecp2, Med13l, Med14,
Med4, Med6, Mef2a, Hgf, Mettl17, Mettl3, Mettl5, Mfap3, Mga, Mgat4c, Mier3, Mpdz, Mpp2, Mpped2, Mreg, Mms19, Msantd7, Msl2, Mtfr1, Mtif2, Mtmr6, Mtmr7, Mtrex, Mturn, Mycbp2,
Myef2, Myh10, Mynn, Myo1b, Myo5a, Myo9a, N4bp2, Nae1, Nap1l3, Nap1l5, Napg, Narf, Nbea, Nbr1, Ncapd3, Ncbp3, Nckap5, Ncoa2, Ncoa7, Ndst4, Necab1, Nek1, Nemf, Nf1, Nfrkb,
Nhlrc2, Nipbl, Nol11, Nol4, Nop58, Nopchap1, Nova1, Nr2c2, Nrg1, Nrxn1, Nsg2, Nufip2, Nup205, Nxf1, Nxph2, Odf2, Oga, Onecut3, Or51e2, OR6J1, Orc3, Orc4, Oxr1, Pacsin2, Pak1ip1,
Pank4, Parp2, Parp8, Pask, Pcdh11x, Pcdh20, Pcdh7, Pcdh9, Pcf11, Pcgf6, Pcmtd2, Pcnx4, Pde3a, Pdp1, Pdpk1, Pds5b, Pdzd2, Pdzd8, Pfkfb2, Pfkp, Phf8, Pias1, Pid1, Pigb, Pik3ca,
Pak1, Plcb1, Plcb4, Plcd3, Plch1, Plcxd2, Plcxd3, Plekha1, Plekha5, Plekha6, Plekhf2, Plekhm3, Plod2, Pmepa1, Pms1, Pnisr, Pnn, Pnpla3, Pnrc1, Poc5, Pogk, Polg2, Pot1a, Pou2f1, Pou6f1,
Ppargc1b, Ppid, Ppil4, Ppip5k1, Ppm1d, Ppm1k, Ppm1l, Ppp1r12b, Ppp3cb, Ppp6r2, Prdm10, Prepl, Prex2, Prickle2, Prkacb, Prkar2b, Prkd3, Prm1, Prpf39, Prpf4b, Prune2, Psip1, Psmc6, Pstk, Ptar1,
Ptbp2, Ptcd3, Pten, Ptpn4, Ptprd, Ptprr, Purb, Pwwp2a, Qpct, Rab28, Rab30, Rab3gap2, Rabgef1, Rad9b, Ralgapa1, Ralgapa2, Ralgps2, Ranbp6, Rapgef5, Rasal2, Rasgrp1, Rb1, Rbbp5, Rbfox1, Rbfox2,
Rbm12, Rbm12b1, Rbm25, Rbm27, Rbm33, Rbm5, Rbm6, Rc3h2, Reep1, Reps2, Rev3l, Rfx3, Rgs7bp, Rhot1, Ric1, Rictor, Ripor2, Rlf, Rlig1, RNF113A, Rnf150, Rnf170, Rnf19a, Rnf32, Rnf6,
Rnmt, Rnpc3, Ro60, Robo2, Rora, Rpf1, Rpgr, Rprd1a, Rps6ka5, Rragb, Rsbn1, Rsbn1l, Rsf1, Rsrc2, Rtn4, Rufy2, Ryr3, Sacs, Samd5, Samtor, Sanbr, Sbspon, Scaf11, Scaper, Scn2a,
Scn5a, Scn9a, Sec61a2, Secisbp2, Sema3a, Sema3e, Sema6c, Senp2, Senp7, Sertm2, Setx, Sf3b3, Sfmbt1, Sfpq, Sh3bgrl2, Sirt1, Slc10a4, Slc12a6, Slc16a6, Slc17a8, Slc25a25, Slc25a27, Slc30a10, Slc35g2, Slc38a9,
Slc44a1, Slc4a10, Slc7a6, Slc9a7, Slco5a1, Slf2, Slit2, Slitrk2, Slitrk6, Smarcal1, Smc3, Smc4, Smc5, Smchd1, Smg1, Smim17, Sms, Snca, Snx16, Son, Sp4, Spag5, Spag9, Sparcl1, Spast,
Spata1, Spring1, Srpk2, Srsf1, Srsf6, Srsf7, Ss18l1, Ssbp2, St18, Stag2, Stam, Stam2, Stard7, Strbp, Stxbp5, Styx, Sugt1, Supt16, Suz12, Synj1, Synpr, Tab3, Taf1, Taf1d, Taf4,
Taf5, Tafa4, Tanc2, Taok1, Taok3, Tapt1, Tardbp, Tasor2, Tatdn3, Tbc1d24, Tbc1d32, Tbc1d8, Tbp, Tcaf1, Tcf7l2, Tdrd7, Tenm2, Tet1, Tet2, Tet3, Tex10, Tex30, Tfap2c, Tfrc, Thoc2,
Thoc5, Thyn1, Tia1, Tial1, Tmem107, Tmem132d, Tmem170b, Tmem184c, Tmem186, Tmem200a, Tmem255a, Tmem35a, Tmod2, Tmpo, Tmtc2, Tnfaip3, Tnfsf13, Tnik, Tnks, Tnpo1, Tnrc6b, Tnrc6c, Togaram1, Tomm70a, Top2b,
Tpbg, Tra2a, Trafd1, Trappc8, Trim2, Trim37, Trim44, Trmt13, Trp53bp1, Trpc1, Tsga10, Tsn, Tspan13, Tspan33, Tspyl4, Tspyl5, Ttbk2, Ttc14, Ttc19, Ttc21a, Ttc3, Ttc39c, Ttc5, Ttc8, Ttll7,
Tubgcp5, Tut4, U2surp, Ubxn10, Uckl1, Uhrf2, Unc13b, Unc5d, Unc80, Upf3b, Usp12, Usp33, Usp34, Usp48, Usp49, Usp6nl, Usp7, Vamp1, Vbp1, Vcpkmt, Vezt, Vil1, Vopp1, Vps13b, Vps13c,
Vps13d, Vps37a, Vrk1, Vsnl1, Vstm2a, Wac, Wdhd1, Wdr12, Wdr19, Wdr27, Wdr31, Wdr47, Wdr59, Wdr75, Wdr77, Wdr89, Whrn, Wnk3, Xiap, Xrn1, Ybx3, Yod1, Ythdc1, Zan, Zbtb26,
Zbtb3, Zbtb35, Zbtb37, Zbtb44, Zbtb6, Zc3h13, Zcchc7, Zdhhc17, Zeb1, Zfc3h1, Zfp14, Zfp146, Zfp2, Zfp207, Zfp281, Zfp287, Zfp329, Zfp354c, Zfp445, Zfp451, Zfp521, Zfp575, Zfp638, Zfp654, Zfp696,
Zfp711, Zfp770, Zfp90, Zfr, Zfyve9, Zgrf1, Zmym2, Zmym4, ZNF23, ZNF280B, ZNF292, ZNF397, ZNF454, ZNF582, ZNF597, ZNF644, ZNF791, Zranb2, Zscan26, Zwint

Study: GSE184902
